# CPC014 HA1E 6H-mls-0315771.0001-10.0

Organism: Homo sapiens
Source: Enrichr library LINCS L1000 Chem Pert
Set type: genes differentially expressed after treatment with a drug or compound
Resource: https://clue.io/

Up-regulated or higher (52):
ADAM17, ADRA1A, ADSS2, ALDH3A1, ATAD2, AURKA, BARX1, BNC2, CACNB2, CAPRIN1, CCHCR1, CCL5, CCR3, CCR9, CCZ1, CDC14B, CDK19, CIB2, CORIN, CORO1A, DICER1, DIMT1, DRAM1, E2F4, EDA,
EHMT1, EPHA7, FN1, FPGS, HSP90B1, HSPH1, IGHM, IPO7, KIAA0319, KXD1, MELK, MICALL1, MTHFD2, NR4A2, NSMAF, PHGDH, PLXNB2, POLD4, PRDM4, PTK2B, PTMA, RFC2, SGCB, SSTR3, SYNGR3,
ZNF586, ZSCAN16

Down-regulated or lower (39):
H4C4, CCNC, MYO1F, TMPRSS3, ANGPT2, ASS1, ACSF2, DHRS9, HHLA1, ARPP19, CUL9, KDELR2, AGER, GNA11, CALM1, DOCK9, TSNAXIP1, LRPAP1, DEFB1, PRR5, IL6ST, ULK2, ALOX5AP, CEP57, PVR,
CHML, AIMP1, INF2, ING1, CYP2A7, CACNA1I, OR10J1, ATF7IP, HAVCR1, ELK1, AREG, CPNE3, DTNA, GABBR1
